Gene set: Myocardin-Related Factors Required Skeletal GSE84063 1
Species: Mus musculus
Database: Enrichr library RNAseq Automatic GEO Signatures Mouse
Study: GSE84063
Set type: genes differentially expressed between conditions of a GEO RNA-seq study

Up-regulated or higher (250):
2310061I04Rik 6030458C11Rik A3galt2 Acaa1a Acacb Acad12 Acadl Aco2 Acss2 Agtrap Akr1e1 Alkbh6 Amd2 Amhr2 Angpt1 Angptl4 Ankrd1 Apobec3 Asb15 Atp5mc1 Atp9b Auh Aurkaip1 Babam2 BC002163
Bend4 Ca14 Ccdc17 Ccndbp1 Cd3e Cdk5rap1 Cep15 Cep250 Cep85 Chchd10 Chkb Ciz1 Cmbl Col23a1 Cop1 Coq2 Cox5a Cpeb1 Crybb3 Csf2ra Ctxn3 Cyb5r4 Cyld Cystm1 Dcdc2b
Dctn6 Dera Dnah7b Dnah7c Dynlt2a2 Ehd3 Eno1 Epor Ermard Ezh1 Fam13a Fam177a Fam177a2 Fbxo40 Fbxo44 Flt3l Gabarapl1 Gbe1 Gcdh Gcfc2 Gcn1 Gdf9 Glrx2 Glul Gm10406
Gm10409 Gm13071 Gm13123 Gm14165 Gm15181 Gm21981 Gm2974 Gm3020 Gm3164 Gm3194 Gm3373 Gm3383 Gm3558 Gm3636 Gm5111 Gm5148 Gm6123 Gm6311 Gm7336 Gm8199 Gm8420 Gm8730 Gm9522 Gm9625 Gna14
Gnai1 Gnptg Got1 Gtf3a H2-T22 H2-T23 H2-T24 H2ac25 Hba-a2 Ppox Hfm1 Hmgn2 Hspa1l Hspa8 Hspe1 Inpp5k Irak1bp1 Isoc2b Jrk Kdg4 Kif16b Kifc1 Klf9 Klhl24 Lamtor3l
Lca5 Lefty1 Letm2 Lmbrd1 Lmntd1 Lrrc75a Macrod2 Maf Malt1 Manba Map1lc3b Map4k2 Metap1d Mettl21c Mgst3 Mns1 Mtfmt Mybpc3 Myo5c Myof Nampt Neurl1b Ninl Nr1d2 Nudt6
Nup210 Nvl Nxpe4 Ooep Osbpl3 Otulin Pank1 Pcdhb6 Pcdhb7 Pcdhgb8 Pdk2 Pemt Pex26 Pfkfb2 Phb1 Pigu Pik3r1 Pla2g12a Pla2g7 Plekhd1 Plin5 Plpbp Podn Pop4 Ppa2
Ppara Ppargc1a Ppp1r3e Prcp Prm1 Psmb5 Rab30 Ranbp17 Rapgef5 Repin1 Retreg1 Ring1 Riok3 Ripply1 Rnf115 Rnf32 Rogdi RP23-253I14.4 Rpl15-ps2 Rpl15-ps6 Rpl21 Rpl26 Rpl34 Rpl35a Rps13-ps1
Rps18 Rps7 Rpsa Rubcnl Scn5a Sctr Sel1l3 Slc13a3 Slc13a4 Slc16a8 Slc25a19 Slc26a8 Slc27a1 Slc2a5 Slc30a10 Slc36a1 Slc68a1 Slc7a4 Snapc1 Snrpb2 Socs2 Srp54a Stom Synj2 Syt17
Sytl3 Tatdn3 Tet2 Tgm2 Tmem14c Tmem191 Tmem230 Tmem70 Tmsb15l Tob2 Trem2 Tspan13 Ubb Ufc1 Vcp Xaf1 Zbtb35 Zfp133-ps Zfp286 Zfp950 Zfp952 Zfp955b Zfp964 Zfp991 Znf41-ps

Down-regulated or lower (250):
Clec14a, Lrp4, Gm7666, Tpm3-rs7, Capzb, Gm5898, Actr3-ps, mt-Nd2, Fn1, Ciapin1, Spry1, Cep120, Cad, Nxn, Il17b, Gpr20, Ifi202b, Glipr2, Myl6, Arhgap31, Fzd8, Myadm, Dennd10, Gm10243, Fam111a,
Sipa1, Acsl4, 1700001O22Rik, Cert1, Ldhb-ps, Mcam, Dynlt5, Adamts8, Adamts7, Gm7125, Lhfpl2, Mrpl15, Rpl27-ps3, Gm3375, Ulbp1, Has2, Zfp980, Rps29, Gm21596, Rex2, Msr1, Polr3h, Trim55, Kcp, Nrm,
Nfatc1, Mapre1, Pdcl3, 1110059E24Rik, 1700010I14Rik, Gm7901, Gm13233, Gm15387, Pdlim7, Sh3bgr, Zfp969, Gm5611, Gm6877, Gng10, Gm10039, Rpl35a-ps2, Naca, Meox2, Myl3, Fgf6, Ahcyl, Gm8615, Jph2, Rpsa-ps10, Dnajc10,
Gm4631, Gm5835, C1s2, Gm14681, Zfp268, Psmc3ip, Adh7, Cybrd1, Acta1, Gm4353, Stk26, RP24-78F23.1, Hmgn2-ps, Nes, Ccr1, Fbxl22, Prkd3, Rps18-ps6, Clec12b, Rps23, Ppihl, Gm8116, Gm14410, Gm15459, Gm6356,
Rad51b, Rps12-ps3, Ca3, Mus81, Afap1l2, Trim5, Hacd1, Camk1, Nexn, Gm14391, Thbs3, Ttyh2, Mob1b, Vcl, Rpl15-ps3, Actc1, Vcan, Fau, Tspan9, Slc25a36, Cops4, Efcab8, Pdgfa, Hdac1-ps, Isy1,
Gm2427, Ccdc69, Siglec1, Rpl15, Heg1, Cnep1r1, Lyrm7, Eno1b, Lyve1, Ubb-ps, Peg12, Man1c1, Akna, Peli2, Gm15484, Acta2, Hycc1, Apbb1ip, Loxl2, Mmp16, Sde2, Dysf, Gm28042, Zfp955a, Zyx,
Ubfd1, Axl, Clcn5, Gm3052, Dynlt2b, Mapk12, Rxfp1, Slfn9, Wdr1, Gm10182, Slmap, Rps18-ps5, Rpl35rt, Rpl28, Bag2, Ptp4a3, Atp2a2, Acat2, Iars1, Gm6206, Pheta2, Prkab2, Rrp15, Spry4, Gas2l1,
Ptges3l, Gja5, Disp1, Tagap1, H2-T10, Utp14b, Zfp862-ps, Pakap, Rps6, Gm6969, Popdc2, Ms4a6d, Eif3j1, Dctn5, Hic1, Abracl, Gm14584, Tgfb1i1, Ctdsp2-ps, Tmem41b-ps, Tubb5, Tbx4, Gm7993, Mob3a, Cfap418,
Cd59b, Tbc1d1, Pole4, Ndufs5, Gm11868, Shox2, Adgre5, Tpt1-ps3, Rpsa-ps2, Hes7, Mansc4, Gm4735, Nlrp3, Gm15772, Rpl35a-ps3, Gpr83, Cdk2ap1, Ccne1, Srf, Rps15a, Rhobtb1, Rbm46, Gm14403, Gm12751, Folr2,
Gm4366, Or51e2, Tcf7l2, Rplp0, Gm4875, Rpl35a-ps6, Pola1, Jmjd7, Rhoj, Rps2-ps13, GM13225, Gm10163, Rsu1, Ddah2, Mrtfa, Rps18-ps3, Ctcfl, Rpl35a-ps4, Rps13, Eif3k, Cmah, Rps7-ps3, Atp10a, Gm13394, Nectin3
